# LJP006 HME1 24H-lapatinib-3.33

Organism: Homo sapiens
Source: Enrichr library LINCS L1000 Chem Pert
Set type: genes differentially expressed after treatment with a drug or compound
Resource: https://clue.io/

Up-regulated or higher (130):
- ABHD4 (abhydrolase domain containing 4, N-acyl phospholipase B)
- ADAMTS1 (ADAM metallopeptidase with thrombospondin type 1 motif 1)
- ALDH3A2 (aldehyde dehydrogenase 3 family member A2)
- ALDH5A1 (aldehyde dehydrogenase 5 family member A1)
- ALDOC (aldolase, fructose-bisphosphate C)
- ANXA4 (annexin A4)
- AOX1 (aldehyde oxidase 1)
- APOC1 (apolipoprotein C1)
- ASAH1 (N-acylsphingosine amidohydrolase 1)
- ATP1B1 (ATPase Na+/K+ transporting subunit beta 1)
- BLVRB (biliverdin reductase B)
- BST2 (bone marrow stromal cell antigen 2)
- C1R (complement C1r)
- C1RL (complement C1r subcomponent like)
- C1S (complement C1s)
- CDH3 (cadherin 3)
- CES2 (carboxylesterase 2)
- CFB (complement factor B)
- CFD (complement factor D)
- CLIC5 (CLIC family member 5)
- COL14A1 (collagen type XIV alpha 1 chain)
- COL1A1 (collagen type I alpha 1 chain)
- COL3A1 (collagen type III alpha 1 chain)
- COXFA4L2 (cytochrome c oxidase hypoxia associated subunit FA4L2)
- CREG1 (cellular repressor of E1A stimulated genes 1)
- CTSD (cathepsin D)
- CTSK (cathepsin K)
- CXADR (CXADR cell adhesion molecule)
- CXCL14 (C-X-C motif chemokine ligand 14)
- CYP1B1 (cytochrome P450 family 1 subfamily B member 1)
- DCN (decorin)
- DHCR24 (24-dehydrocholesterol reductase)
- DMXL2 (Dmx like 2)
- ECM1 (extracellular matrix protein 1)
- EPHA3 (EPH receptor A3)
- EPHX1 (epoxide hydrolase 1)
- ERBB2 (erb-b2 receptor tyrosine kinase 2)
- F12 (coagulation factor XII)
- FADS1 (fatty acid desaturase 1)
- FBLN1 (fibulin 1)
- FOXN3 (forkhead box N3)
- FTH1 (ferritin heavy chain 1)
- GAA (alpha glucosidase)
- GM2A (ganglioside GM2 activator)
- GOLGA8A (golgin A8 family member A)
- GOLGA8B (golgin A8 family member B)
- GPNMB (glycoprotein nmb)
- GRN (granulin precursor)
- GUSBP3 (GUSB pseudogene 3)
- HEPH (hephaestin)
- HLA-B (major histocompatibility complex, class I, B)
- HLA-E (major histocompatibility complex, class I, E)
- HLA-G (major histocompatibility complex, class I, G)
- HMGCR (3-hydroxy-3-methylglutaryl-CoA reductase)
- HMGCS1 (3-hydroxy-3-methylglutaryl-CoA synthase 1)
- HMOX1 (heme oxygenase 1)
- HSPB1 (heat shock protein family B (small) member 1)
- HTR2B (5-hydroxytryptamine receptor 2B)
- IDS (iduronate 2-sulfatase)
- IFI27 (interferon alpha inducible protein 27)
- IFI6 (interferon alpha inducible protein 6)
- IRS2 (insulin receptor substrate 2)
- LAMA2 (laminin subunit alpha 2)
- LDLR (low density lipoprotein receptor)
- LEF1 (lymphoid enhancer binding factor 1)
- LGALS3BP (galectin 3 binding protein)
- LOC100272216
- LUM (lumican)
- MAF (MAF bZIP transcription factor)
- MAN1A1 (mannosidase alpha class 1A member 1)
- MAOA (monoamine oxidase A)
- MME (membrane metalloendopeptidase)
- MSMO1 (methylsterol monooxygenase 1)
- MVP (major vault protein)
- MXI1 (MAX interactor 1, dimerization protein)
- MYL9 (myosin light chain 9)
- N4BP2L1 (NEDD4 binding protein 2 like 1)
- NAP1L1 (nucleosome assembly protein 1 like 1)
- NAP1L3 (nucleosome assembly protein 1 like 3)
- NFKBIA (NFKB inhibitor alpha)
- NPC2 (NPC intracellular cholesterol transporter 2)
- NQO1 (NAD(P)H quinone dehydrogenase 1)
- NUPR1 (nuclear protein 1, transcriptional regulator)
- OLFML2A (olfactomedin like 2A)
- PALLD (palladin, cytoskeletal associated protein)
- PDGFD (platelet derived growth factor D)
- PHYH (phytanoyl-CoA 2-hydroxylase)
- PKD2 (polycystin 2, transient receptor potential cation channel)
- PLEKHA5 (pleckstrin homology domain containing A5)
- PTGDS (prostaglandin D2 synthase)
- QPRT (quinolinate phosphoribosyltransferase)
- RAB40B (RAB40B, member RAS oncogene family)
- RECK (reversion inducing cysteine rich protein with kazal motifs)
- RHOV (ras homolog family member V)
- RNF130 (ring finger protein 130)
- RPL31 (ribosomal protein L31)
- S100A10 (S100 calcium binding protein A10)
- SCD (stearoyl-CoA desaturase)
- SEMA3C (semaphorin 3C)
- SERINC5 (serine incorporator 5)
- SFN (stratifin)
- SFRP4 (secreted frizzled related protein 4)
- SIDT2 (SID1 transmembrane family member 2)
- SLC47A1 (solute carrier family 47 member 1)
- SLC67A1 (solute carrier family 67 member 1)
- SLC7A8 (solute carrier family 7 member 8)
- SMPDL3A (sphingomyelin phosphodiesterase acid like 3A)
- SPATA20 (spermatogenesis associated 20)
- SPON2 (spondin 2)
- SQLE (squalene epoxidase)
- SQSTM1 (sequestosome 1)
- SULT1A1 (sulfotransferase family 1A member 1)
- TAGLN (transgelin)
- TCEAL4 (transcription elongation factor A like 4)
- TCFL5 (transcription factor like 5)
- TFRC (transferrin receptor)
- THBS2 (thrombospondin 2)
- TKT (transketolase)
- TLE1 (TLE family member 1, transcriptional corepressor)
- TMT1A (thiol methyltransferase 1A)
- TNPO1 (transportin 1)
- TPM1 (tropomyosin 1)
- TPM2 (tropomyosin 2)
- TPP1 (tripeptidyl peptidase 1)
- TSC22D3 (TSC22 domain family member 3)
- TUSC3 (tumor suppressor candidate 3)
- VAT1 (vesicle amine transport 1)
- ZIC1 (Zic family zinc finger 1)
- ZMIZ1 (zinc finger MIZ-type containing 1)
- ZNF91 (zinc finger protein 91)

Down-regulated or lower (93):
TACC3, NTRK2, STX1A, TGFBR2, GALNT3, KIF14, NELL2, KIF20A, PFKFB3, UAP1, TRIP13, EGR1, AZGP1, MCM10, SHCBP1, NCAPG, EZR, SNAP25, CCNF, MGLL, KIF18B, PMAIP1, FLNB, RPA3, CEP55,
MMP1, PHLDA1, TPX2, IGF2BP3, SMAGP, RRM2, GPRC5A, AGR2, PDE4B, TGM2, ARPC5L, DUSP6, ANXA3, FOXM1, STMN1, INHBB, GPX3, CENPE, SPC25, NET1, CENPA, SRGN, CSGALNACT1, PLK1, MAP4K4,
RNF4, NSD2, DLGAP5, TSPAN13, DEPDC1, CCNA2, YKT6, UBE2S, G0S2, AURKB, STEAP1, PDLIM5, PTGS2, BUB1, GTSE1, MAD2L1, H4C3, BIRC5, SLC6A14, UCHL1, MALL, HMMR, CDC42, UBE2C, ASPM,
ESPL1, SOX9, STC1, AURKA, NT5E, CKS1B, ECT2, PLAU, ARHGDIB, MYO10, KIF4A, CD320, MKI67, CDCA3, NDC80, CDK1, NRGN, DKK1
